6-Mercaptopurine-25 mg/kg in Corn Oil-Rat-Kidney-5d
Rattus norvegicus, Enrichr library DrugMatrix

Set type: genes differentially expressed in rat or human cells and tissues after a compound
Resource: https://ntp.niehs.nih.gov/drugmatrix/

Up-regulated or higher (269):
Psmd4, Ints13, Klf4, Klf9, Slc25a30, Wdfy1, Adipor2, Adora3, Pdia3, Secisbp2l, Camk2g, Faap24, Clic2, Mpp1, Pgap2, Tpp1, Pld2, Sc5d, Tor1aip1, Add3, Tceal9, Chd7, Copz1, Sert1, Avpr2,
Rab8b, Mrpl43, Palm2akap2, Eps8, Gsta2, Cnot7, Trio, Fyttd1, Dst, Nfib, Rassf5, Magt1, Cxxc5, Ppp4r3a, Mtmr9, Alcam, Asic3, Tnpo3, Clp1, Tnf, Gpr21, Cdk19, Nt5e, Lrp6, Ccnt2,
Galm, Smad5, Cldnd1, Csad, Abi1, Mrps5, Utp3, Cipc, Gda, Syt17, Pcmtd2, Tsc22d2, Klf6, Id4, Sertad2, Nr2f2, Jmjd1c, Cdkn1c, Nf1, Tacr1, Bmpr1a, Srrm1, Itm2c, Abtb2, Fndc3b,
Cpd, Cideb, Uty, Jade1, Msl2, Kmt2e, Rbsn, Pkd2, Hao2, Popdc2, Klf7, Ddx24, Cbx6, Wdr37, Maf, Nup214, Hipk2, Foxa3, Baat, Hand1, Paics, Trappc5, Spon1, Tmed7, Ddx6,
Med1, Ube2g1, Msi2, Ppargc1a, Gatad2a, Ccng1, Pdpk1, Banf1, Ca2, Hrg, Tmed9, Lamp2, Atp6v1c1, Qki, Acp2, Creg1, Adap2, Ybx1, Kdm5b, Nptxr, Fkbp5, Nlgn2, Psma4, Cblb, Srrm2,
Mecom, Dgkg, Pts, Bcr, Galnt2, Hspa5, Cd47, Slc17a5, P4ha1, Glul, Rnf166, Tsc22d4, Dkc1, Dnajc3, Mef2a, Pcmtd1, Id2, Zbtb7a, Rai14, Sppl2a, Atp6v1a, Dyrk2, Dnajb9, Ccdc86, Dusp2,
Brd2, Vps51, Desi2, Stx7, Pecr, Psma6, Myo9b, Prkaa2, Ppp3ca, Pals1, Dcn, Pum1, Casr, Cavin1, Ghdc, Kmt5a, Espn, Chd4, Abcc1, Papola, Tob2, Inhbe, Ednrb, Rpp25l, Slc4a1,
Gadd45a, Mmp2, Stt3b, Il6st, Rbm25l1, Rnls, Vapb, Mgat3, Ctsl, F5, Cdc50a, Abcb10, Scn4a, Papss1, Mrpl18, Capn15, Ipmk, Trrap, Stat3, Prkar2a, Enpp1, Prlr, Txnip, Tcf4, Mrpl45,
Map3k12, Ube2b, Rabl6, Tsn, Atp2b1, Mtdh, Glod5, Rbms3, Rock2, LOC682217, Agtrap, Wbp1l, Dao, Top1, Gpatch8, Rfx1, Ube2g2, Irf2bpl, Zfp462, Pgap6, Usp2, Igfbp3, Rcor1, Gldc, Pdlim5,
Bend5, Cyp51, Cisd2, Cyp26b1, Lman1, Hmga2, Rpp14, Hip1, Vdr, Zdhhc20, Acsl1, Yme1l1, Sars1, Pxmp4, Oxr1, Bach1, Plpp3, Asxl1, Cdc42, Anp32a, Med19, Slc4a4, Alpk3, Camk2n1, Cpne3,
Mau2, Csde1, Arhgef12, Pabir1, Abhd8, Ahdc1, Eif3a, Bmpr2, Chst10, Scd2, Dapk1, Loxl2, Man2a1, Gatad2b, Mag, Mxd4, Ptprj, Abcc4, Gapvd1

Down-regulated or lower (331):
Zfand6, Klk1b3, Acadvl, Fxyd2, Comt, Micos10, RGD1564906, Ndufb5, Uqcrh, Abhd14b, Ndufa10l1, Hexa, Pah, Gnb1, Sypl1, Scoc, Acaa2, Me1, Rps17, Eci3, Agxt2, Atp5f1d, Ugdh, Gclc, Cndp1,
Uqcrc2, Pole4, Epcam, Marchf6, Msrb1, Phb2, C18h18orf32, Furin, Nfe2l2, Sparc, Cela1, Hspa8, Stard7, Col4a1, G0s2, Sostdc1, Cox7b, Prdx1, Gclm, Mrpl15, Cmpk1, Txn1, Hprt1, Calb1, Tagln2,
Tmem256, Calm2, Khk, Rpl6, Mcee, Cxcl12, Galnt11, Tbce, Nnt, UGT1A6, Rpl23, Tmed2, Slc25a10, Serp1, RT1-Da, Stmn1, Rida, Tmlhe, Apcs, RGD1561181, Aadat, Cd74, Akr7a3, Cisd1, P4hb,
Rps11, Samm50, Sec11a, Egf, Mdh2, Acy1, Sdhd, Nat8f3, Fbp1, Hsbp1, Sub1, Bcap31, Nme2, Degs1, Cstb, Mif, Guk1, Vdac2, Pbld1, Rpl32, Snx3, Psma1, LOC103690178, Cycs, Esd,
Gstp1, LOC690109, Rnf5, G6pc1, Lamtor1, Acaa1b, Ppp1cb, Pacc1, Kiaa1191, Cox7a2l, Prdx2, Sar1b, Vmp1, Gamt, Spp2, Tpt1, Acss2, Ltbp4, Slc3a1, Ndfip1, Plac8, Mrps35, Ostf1, Immt, Glb1,
Dnpep, Rraga, Atp6v0b, Copa, Clpx, Atp5f1c, Smim7, Rab29, Sod1, Acsm2, Akr1a1, Mrps7, Sult1c2a, Cryz, Ivns1abp, Smpd1, Eif4g2, Sptbn1, Grpel1, Cd63, Gsta3, Ethe1, Snw1, Atp5pb, Higd2a,
Cmbl, Psph, Tcp1, Hnrnpk, Iah1, Pgk1, Dusp3, Lrpap1, Fth1, Maf1, Pcbp1, Mpc1, Ccni, Dcxr, Hspe1, Acadl, Nit2, Tbca, Apoo, Calm3, Lypla1, Ldhal1, C1qbp, Pnpla2, Cltc,
Ppp1cc, Rps20, Mrps23, Fh, Cth, Mrps12, Cryab, Ankrd13c, Taldo1, Etnk1, Hacl1, Tgoln2, Mat2b, Ldha, Rab5if, Bri3, Idh3g, Atp5mc2, Pttg1ip, Rbp1, Hcfc1r1, Cyp2e1, Slc22a1, Cisd3, Nudt4,
Atp5mc1, Ndufa5, Atp5po, Anxa1, Rbm39, Rpl29, Clta, Mrfap1, Oxa1l, Umod, Wbp2, Nrep, Tff3, Hadhb, Churc1, Myh9, Cotl1, Rpl10, Slco1a1, Plekhb2, Mgp, Arf4, Slc22a18, Dio1, Gatm,
Mrpl53, Coa5, Mrps33, Pnp, Cpt1a, Rpsa, Itpa, Npc2, Dstn, Rps3a, Hnmt, Defb1, Trappc1, Ezr, Pgam1, Ncbp1, Atp5f1a, Fmc1, Ndufs7, Aldh6a1, Rbis, Kgd4, Vps29, Cltrn, Cib1,
Sdhb, Dpp7, Selenof, Decr1, Pck1, Gabarap, Cops9, Lyz2, Tspan3, Gdi2, Tst, Crtap, Atp5mf, Grhpr, Ldhb, Ctsh, Trim28, Acox1, Slc25a3, Nherf1, Selenop, Lrp2, Btf3, Mrpl17, Hadh,
Serf2, Gpx3, Osgin1, Eef1b2, Atp5mc3, Rab11a, Thnsl2, Tmem14c, Dnaja2, Atp1b1, Fmo1, Pyroxd2, Ndufa3, Psmb7, Rps15, Rnasek, Atp6ap2, Adss2, Auh, Sdcbp, Lactb2, Chpt1, Plpbp, Slc22a2, Btbd1,
Acadm, Fbln5, Bpnt1, Folr1, Mccc1, Ndufb8, Ndrg1, Ahcy, Tsc22d1, Rps8, Inmt, Nit1, Rack1, Dpp4, Rps6, Anpep, Slc37a4, Srsf5, Hmgn1, Tmem50a, Spcs3, Igfbp5, Bkgd, Dram2, Srsf11,
Uso1, Cyb5a, Ctbp1, Rpl39, Krt7, Haao
